PCBP2
Homo sapiens, CM4AI KOLF21J CRISPRi Gene Perturbation Atlas, Harmonizome

Up-regulated genes (285):
MSANTD1, SBK1, TRPV6, RSPH14, MEIOB, CD164L2, EQTN, GATB, MIA, FUNDC1, FLT3, ROPN1L, CLDN22, ACP3, MUC1, TRIM50, KLHL20, RNF183, GBGT1, PPIP5K2, ARHGAP20, TRAF3IP3, TLR5, KBTBD2, BBS9,
SYTL4, GSTM2, MEPE, AVP, EXOC3L1, SIRPG, PTPN22, DMRT2, CTXND2, ANKS6, ORAI1, OR5V1, SMCHD1, APOH, UBE2T, CLIP4, ERICH1, RTL9, ITGAM, DPPA3, CEP78, LRRC74B, CD22, SETSIP, RUSF1,
TTC36, SLC39A12, MYT1L, CMTM4, PCDHB9, TAX1BP3, CILP2, RAPSN, TOMM20L, SAMD7, MT1X, SPDYE9, ITPRID1, TMPRSS7, CD274, SAMD14, NKX3-1, IDI2, NTRK1, TBC1D26, ARHGDIB, WFDC6, SLC5A1, ERFE, NUDT17,
KLHL35, SLCO4C1, FYB1, GOLGA7B, TBX15, SCML4, SSC5D, APOBEC4, KIAA0040, HHIPL2, MISP, TRHR, TNK1, ZNF154, LCN15, TNMD, IL31RA, CHRFAM7A, LPAR5, FAM107A, PENK, RWDD1, CRYBA1, KLRK1, ROPN1B,
IZUMO1, EFCAB3, TEKT5, UNC45B, ABCC2, ARR3, NDST4, FEM1C, MYH13, KLK2, GSC2, GPRC5A, PMCH, ACSBG2, CYP3A4, CLCF1, DMTN, AGTRAP, CCDC126, TRMT10A, LARGE1, NSG2, DOCK9, C16orf82, BAP1,
ZMYM1, RBBP8NL, APOD, ASCL5, DHPS, ISL1, LRRFIP1, PDZRN4, SERPINB11, EIF3G, CCL3L3, ZIM2, PIGZ, ASB15, TDRD9, HRG, GLOD5, MYBPHL, MEGF11, SLC22A6, XAF1, KLHDC1, UBA6, AIPL1, TMEM259,
HSD17B2, PLIN1, C17orf67, ALG6, GP6, FZD1, CIMIP7, DEFB124, PHF7, SLC28A1, LMOD2, MROH6, BTBD16, ACTC1, CST1, SFTA2, PCDHB4, MT1A, NLRP4, TEKT2, LYZL6, LRRC71, SLC22A16, NANOS2, ENO1,
PSMD14, NLRP5, SKA2, PNPLA1, FAM90A26, PCDHGB2, FAM90A1, IP6K3, ALKBH2, TSGA13, CXorf58, ADORA1, CHST9, CCL27, MSMP, SDR16C5, SPINK6, BMP3, TP53AIP1, SYCP2, TMEM182, FAM90A11, TICAM1, WNK4, KIAA1586,
RSAD2, DLK2, ACTA1, MAP3K3, CCR3, PRB1, IL17RB, MMP3, RGL1, FAM3D, DUSP14, PCDHGA2, PTGR2, ANP32D, VSIR, GPR150, MS4A4A, BRICD5, MRPS6, MFAP2, HTR6, CRISP1, PECAM1, SCGN, TNFSF9,
KCNE1, PAX5, NRXN2, RTN4RL1, C5AR2, ENTREP2, CROCC2, NFILZ, RBPJ, LRRC31, SSTR1, ZNF10, H1-8, LRRC56, MAPK9, FGF7, HSP90AB1, RBM17, MAGEE2, TWIST1, MCHR1, RIBC1, MAPK15, TRIM29, FKBP15,
SYNGR3, MUC20, BHMT2, PTGR3, ARG1, PTGER1, GABRA1, IL40, MOCS2, TEKTL1, SSX2IP, TMIGD3, GSTT2, ACADL, ALDH8A1, SLC39A5, NGB, LRTM3, TCTN3, CDKN1A, SIAH3, CYB561, LYPD1, VCX3B, TMEM14C,
SLC9A1, CD6, C11orf58, AKR1C2, AMIGO1, ATOH1, GAL, ARMH2, FGFBP1, SYK
